Organism: Mus musculus
Source: Enrichr library SysMyo Muscle Gene Sets
Set type: genes differentially expressed in disease samples or models against controls
Resource: http://sys-myo.rhcloud.com/

Up-regulated or higher (48):
- Qki (quaking, KH domain containing RNA binding)
- Pcmtd1 (protein-L-isoaspartate (D-aspartate) O-methyltransferase domain containing 1)
- Fv1 (Friend virus susceptibility 1)
- Ubxn2a (UBX domain protein 2A)
- Resf1 (retroelement silencing factor 1)
- Cdh19 (cadherin 19, type 2)
- Sprr2d (small proline-rich protein 2D)
- Tas2r108 (taste receptor, type 2, member 108)
- Ppp1cb (protein phosphatase 1 catalytic subunit beta)
- Ganc (glucosidase, alpha; neutral C)
- Fam78b (family with sequence similarity 78, member B)
- Ppig (peptidyl-prolyl isomerase G (cyclophilin G))
- Ran (RAN, member RAS oncogene family)
- Ackr3 (atypical chemokine receptor 3)
- Kdm1b (lysine (K)-specific demethylase 1B)
- Pum1 (pumilio RNA-binding family member 1)
- Cfi (complement component factor i)
- A930036K24Rik (RIKEN cDNA A930036K24 gene)
- Zfand5 (zinc finger, AN1-type domain 5)
- Dynlt3 (dynein light chain Tctex-type 3)
- Cd36 (CD36 molecule)
- Serinc1 (serine incorporator 1)
- Tecrl (trans-2,3-enoyl-CoA reductase-like)
- Dsp (desmoplakin)
- Tbc1d15 (TBC1 domain family, member 15)
- Pdgfd (platelet-derived growth factor, D polypeptide)
- Pten (phosphatase and tensin homolog)
- Sspn (sarcospan)
- Rab38 (RAB38, member RAS oncogene family)
- Epm2aip1 (EPM2A interacting protein 1)
- Dbt (dihydrolipoamide branched chain transacylase E2)
- Tmed7 (transmembrane p24 trafficking protein 7)
- Fyttd1 (forty-two-three domain containing 1)
- 4933404K08Rik (RIKEN cDNA 4933404K08 gene)
- Ro60 (Ro60, Y RNA binding protein)
- Nt5dc1 (5'-nucleotidase domain containing 1)
- Abcg2 (ATP binding cassette subfamily G member 2 (Junior blood group))
- Csde1 (cold shock domain containing E1, RNA binding)
- Gm26704 (predicted gene, 26704)
- Adh1 (alcohol dehydrogenase 1 (class I))
- Rbm25 (RNA binding motif protein 25)
- Usp25 (ubiquitin specific peptidase 25)
- Fzd4 (frizzled class receptor 4)
- Armc1 (armadillo repeat containing 1)
- Rmdn2 (regulator of microtubule dynamics 2)
- Otud4 (OTU domain containing 4)
- Ift70b (intraflagellar transport 70B)
- Hnmt (histamine N-methyltransferase)

Set: MGS945 Murine age8wk heart exercise induced cardiac hypertrophy v control GSE18801
Study: GSE18801
